Organism: Homo sapiens
Source: Harmonizome dataset LINCS L1000 CMAP Chemical Perturbation Consensus Signatures
Set type: small molecule perturbation
Association: gene-small molecule associations by differential expression of gene following small molecule perturbation
Measurement: gene expression by L1000 assay

Increased expression (3):
PROS1, ABHD6, VAPB

Decreased expression (3):
E2F2 TNIP1 CDK6

Set: ibandronic-acid
